Gene list: GSE210476 2 V 6 RUTAECARPINE HUMAN
Species: Homo sapiens
Database: Enrichr library RummaGEO DrugPerturbations 2025
Study: GSE210476
Set type: genes differentially expressed after treatment with a drug or compound
Resource: https://rummageo.com/

Up-regulated or higher (1104):
AAAS, AASDHPPT, ABCA10, ABCA5, ABCB6, ABCB7, ABCG8, ABHD10, ABHD11, ABHD12, ABHD15, ABHD6, ABI3, ACAD11, ACAD8, ACAP2, ACIN1, ACOD1, ACVR1, ADGRF1, ADGRG2, ADO, AFG2A, AFG3L2, AGFG2,
AGTRAP, AK7, AKAP1, AKAP10, AKAP11, AKR1B1, ALAS1, ALDH16A1, ALG10B, ALG12, ALKBH6, ALKBH8, ALOX15B, AMACR, ANAPC5, ANGEL1, ANGPTL6, ANKRA2, ANKRD13A, ANKRD17, ANKRD2, ANKRD44, ANKS3, AP2A1, AP3M2,
AP3S2, AP4B1, APEX1, APH1B, APPL2, ARAF, ARFGAP2, ARHGAP19, ARID4A, ARL11, ARL6IP5, ARMC12, ARMC7, ARMC9, ARRDC2, ARRDC5, ARV1, ASB13, ASB16, ASB8, ASF1A, ASH2L, ASPSCR1, ATAD1, ATAD2B,
ATE1, ATG14, ATG16L2, ATG2B, ATG4C, ATG9A, ATM, ATOSA, ATP1B2, ATP6V0E1, ATRIP, ATXN1, AURKA, AURKAIP1, AVPI1, B3GALT4, B3GALT9, BAIAP2, BANF1, BBS4, BCDIN3D, BDH1, BHLHE41, BICRAL, BIRC6,
BLCAP, BMAL1, BNIP2, BOLA1, BORCS6, BPNT1, BPTF, BRAT1, BRD3, BRD8, BRF1, BRICD5, BTBD8, C10orf105, C14orf119, C14orf93, C19orf73, C1QTNF7, C1QTNF9B, C1RL, C1S, C22orf39, C2CD3, C2orf42, C2orf68,
C3, C3orf62, C5orf34, C6orf136, C9orf78, CA12, CACNA1G, CACYBP, CALML6, CAMK2G, CAMKK1, CAPN1, CARD8, CARD9, CASP2, CASP9, CATSPERE, CBL, CBR4, CBX3, CBX8, CCDC134, CCDC14, CCDC28A, CCDC43,
CCDC47, CCDC57, CCDC61, CCL1, CCNE1, CD300LB, CD79B, CDC23, CDC40, CDK13, CDK3, CDK5RAP1, CDK5RAP2, CDPF1, CDS2, CENPC, CEP19, CEP192, CEP20, CEP44, CEP85, CEP97, CERS6, CETN3, CFAP99,
CHAD, CHAF1A, CHCHD1, CHCHD4, CHKA, CHMP2B, CHTF8, CKAP2, CKAP5, CLCN6, CLCN7, CLN5, CLPB, CLPX, CMAS, CMIP, CMTR2, CNGB1, CNNM2, CNNM3, COA4, COASY, COG7, COLGALT1, COMMD3-BMI1,
COPS7A, COPS7B, COQ8B, CORO1B, CPPED1, CPSF2, CREB3L1, CREB3L4, CRIM1, CRIPT, CRLS1, CRNKL1, CRTAC1, CRTC3, CTBP1, CTC1, CTCF, CUL7, CUL9, CXCR5, CXXC1, CYB561A3, CYB561D1, CYB561D2, CYGB,
CYP1A1, CYP1B1, CYTH4, DAB2, DAGLB, DAND5, DBF4, DBR1, DCAF11, DCAF8, DCLRE1A, DCLRE1B, DDB1, DDI2, DDX10, DEFB105A, DENND2C, DEPDC5, DESI2, DHFR2, DHODH, DHRS3, DHRS4, DHRS4L2, DHRS7B,
DHX35, DIAPH1, DLX3, DMAC2, DMAP1, DNAAF10, DNAJB12, DNAJC16, DNAJC17, DNAJC18, DNAJC21, DNAJC25-GNG10, DNMT1, DNTTIP1, DOK1, DOK3, DOLK, DPH1, DPP9, DRC3, DSN1, DTD2, DTWD2, DUSP10, DVL2,
EAPP, ECT2, EDRF1, EEF1AKMT4, EEF2K, EEPD1, EFL1, EFTUD2, EHMT2, EIF2AK1, EIF2AK4, EIF2B1, EIF2B5, ELAC1, ELAC2, ELOF1, ELP3, EMC3, EML2, EMSY, ENDOG, ENG, ENTPD4, EP300, EPS8L1,
ERCC4, ERCC5, ERCC6, ERI2, ERLIN1, ESRRA, ETAA1, ETFB, ETFBKMT, EVI2A, EVI2B, EVI5, EXOC3, EZH1, F2RL2, FAAP24, FAM110A, FAM151B, FAM171A2, FAM185A, FAM217B, FAM229A, FAM53B, FAM76A, FANCD2,
FARSA, FBXL20, FBXL4, FBXO41, FBXO8, FCAR, FCHO1, FCHSD1, FCSK, FGD3, FGFR1OP2, FLYWCH1, FMC1-LUC7L2, FNIP1, FOS, FOXJ2, FOXN3, FPGT, FRAT1, FRAT2, FYB2, GABARAPL1, GADD45GIP1, GARRE1, GCAT,
GCC2, GCDH, GDE1, GDF9, GEMIN6, GGA3, GIGYF1, GIMAP6, GIMAP8, GLE1, GLYR1, GMCL1, GMPR2, GNPAT, GOLGB1, GORASP1, GPR135, GPR137, GPR162, GPR68, GPRIN3, GPSM2, GRB2, GRK2, GRK3,
GSE1, GSR, GTF2I, GTF3C2, H2AC6, H2BC12, H2BC4, H2BC5, H2BC9, HAUS8, HBEGF, HDAC3, HDAC5, HDAC8, HDGF, HDGFL2, HDHD5, HEATR5A, HEATR6, HENMT1, HERC1, HERC2, HEXIM1, HEXIM2, HGH1,
HINFP, HLTF, HMG20A, HMGN4, HOXA1, HPS4, HSD11B1, HSD11B1L, HTATIP2, HYAL2, IDS, IFFO1, IKBKB, IKBKE, IKZF4, IKZF5, IL16, IL17RA, ING4, INKA2, INO80E, INPP4A, INPP5B, INPP5F, INSR,
INTS10, INTS14, INTS15, INTS2, INTS9, IPO9, IRAK3, IRF2BP2, IRF3, IRS2, ITGA1, ITGA11, ITGAE, ITGAL, ITGB7, JADE1, JAGN1, JKAMP, JMJD1C, KANSL1, KANSL3, KANTR, KAT14, KAT6B, KAT7,
KAT8, KBTBD3, KCNN1, KCNN4, KCTD1, KCTD17, KCTD4, KCTD7, KDM3B, KDM4D, KHDC4, KIAA0319L, KIAA0513, KIAA0586, KIZ, KLC4, KLF1, KLHDC2, KLHDC3, KLHL21, KLHL24, KLK2, KMT5C, KNSTRN, KNTC1,
KRABD2, KRT7, KRTAP11-1, L3HYPDH, LCORL, LDB2, LETMD1, LHFPL2, LIN54, LINGO3, LIX1L, LMBR1L, LMO3, LNX2, LPCAT3, LRG1, LRP10, LRRC27, LRRIQ4, LRTM2, MAB21L4, MAGEF1, MAN2A2, MANBA, MAP2K7,
MAP3K12, MAP3K14, MAP3K19, MAP3K2, MAP3K20, MARCHF8, MARF1, MAST3, MAU2, MBD6, MBLAC1, MBLAC2, MCCC1, MCM8, MCRS1, MED11, MED21, MED29, MEIS1, MEPCE, METAP1, METTL21A, METTL25, METTL25B, METTL5,
MGA, MGME1, MIEF2, MIGA2, MINDY2, MINPP1, MIS18BP1, MKKS, MLLT10, MMP14, MOGAT1, MORC2, MPHOSPH8, MPHOSPH9, MPST, MPV17L2, MRE11, MRFAP1L1, MRM1, MRNIP, MRPL34, MRPL35, MRPL37, MRPS18B, MRPS7,
MTFR1L, MTHFSD, MTIF2, MTNAP1, MTOR, MUC1, MUSTN1, MYCL, MYPOP, MZF1, NANOGP8, NAT8, NCAPD2, NCAPD3, NCBP2AS2, NCBP3, NCF1, NCKAP5L, NCOA4, NDRG1, NDST1, NDUFAF7, NDUFV2, NEK4, NFATC3,
NFS1, NHEJ1, NHLRC2, NIF3L1, NIT2, NMT2, NPAT, NPC1, NPRL2, NQO1, NR2C1, NR2C2, NR2F6, NRDE2, NUDT12, NUDT13, NUDT16, NUDT22, NUDT4, NUDT6, NUP133, NUP37, NUP42, NUP85, NXPE3,
OARD1, ODF2, OGFOD2, OPA3, OR5H1, ORAI3, ORC5, ORMDL1, ORMDL3, OSBPL11, OSGEPL1, P3H1, PAGR1, PAQR4, PARD6B, PARN, PARP16, PCM1, PCNT, PDCD4, PDCD6, PDCD6IP, PDE4A, PDGFC, PDHB,
PDLIM3, PDLIM7, PDP2, PDPK1, PDZD2, PEDS1, PEX11B, PEX2, PFAS, PFDN1, PFKFB4, PFN2, PGBD2, PGGT1B, PGPEP1, PHF14, PHF21A, PHF3, PHF7, PHGDH, PHKG2, PHLDA1, PHTF1, PIGL, PIGS,
PIGU, PIK3CB, PIK3R4, PIP4P2, PITRM1, PKM, PLAU, PLCG1, PLEKHA1, PLEKHG5, PLPBP, PLSCR3, PNPLA6, POLG2, POLH, POLM, POLR1A, POLR1B, POLR1G, POLR2A, POLR2G, POLR3K, POLRMT, POMT2, PPIG,
PPIL2, PPM1F, PPM1M, PPP1R21, PPP2R3B, PPP2R5D, PPP6R1, PRCD, PRDM10, PRDM15, PRDX1, PRIM1, PRIMPOL, PRKAG3, PRMT1, PRMT3, PRMT9, PROKR1, PRPF31, PRPH2, PRPSAP2, PRR12, PRR7, PRSS36, PSMD2,
PSME3IP1, PSMG1, PTCD3, PTDSS1, PTGES, PTGES2, PTGR3, PTPN18, PTPRA, PURA, PWWP3A, PYM1, R3HCC1, RAB11FIP3, RAB3C, RABEPK, RAD23A, RANBP9, RANGRF, RARG, RASAL1, RASSF1, RASSF7, RBL2, RBM26,
RBM38, RBM41, RBM4B, RBPJ, RCBTB2, RCHY1, RCOR1, RECQL5, REPIN1, REPS1, RETREG2, RETREG3, REXO4, RFC4, RFX1, RFX2, RGL4, RGS19, RHAG, RHNO1, RHOT1, RIMBP3B, RMND5A, RNASE3, RNF103,
RNF121, RNF135, RNF166, RNF215, RNF44, RNF5, RPP30, RPRD2, RRAS, RRP12, RSAD1, RSKR, RTEL1, RTF2, RTN4IP1, RWDD2B, RWDD3, RXRB, S100A12, S1PR2, SAC3D1, SAFB, SAFB2, SAP30, SASS6,
SAXO6, SCAMP2, SCIMP, SCRN3, SEC22B, SEMA6B, SEPSECS, SERPINE3, SERPINF2, SETD6, SETMAR, SFXN3, SFXN5, SGO2, SH2B1, SH3BP1, SH3TC1, SHF, SHISAL1, SIPA1, SIPA1L2, SIPA1L3, SIRT5, SKI, SLAMF8,
SLC12A3, SLC16A3, SLC16A6, SLC17A5, SLC20A2, SLC25A19, SLC25A29, SLC25A38, SLC25A40, SLC26A6, SLC35E2B, SLC35E3, SLC38A3, SLC38A7, SLC39A1, SLC39A7, SLC3A2, SLC45A4, SLC50A1, SLC7A11, SLC8B1, SLC9A1, SLF1, SLF2, SLMAP,
SMARCA2, SMARCAD1, SMARCC2, SMARCD2, SMG5, SMIM15, SMOX, SMYD4, SNAPC2, SNRNP48, SNUPN, SNX30, SPAST, SPG11, SPG21, SPHK2, SPI1, SPIN4, SPOP, SPPL2A, SPPL3, SPTAN1, SRRM3, SRRM5, SRSF9,
SSC4D, SSH1, SSH2, SSPN, STAMBP, STARD7, STK11IP, STK39, STYXL1, SUPT20H, SUPT7L, SUSD6, SUV39H1, SV2A, SYS1, SYT16, TAB1, TACC3, TADA3, TAF1, TAF12, TAF6L, TAF8, TAFA4, TALDO1,
TANGO6, TAPT1, TARS2, TAS2R4, TASOR, TBC1D14, TBC1D23, TBC1D25, TBCC, TBL1XR1, TBX6, TCEAL1, TCHP, TCP11L2, TDP1, TET1, TEX261, TFAP4, TFCP2, TFDP1, TGM3, THBS4, THYN1, TIAL1, TIMM10B,
TIMM21, TIPE2, TKT, TLN1, TMEM121B, TMEM129, TMEM138, TMEM145, TMEM165, TMEM167B, TMEM203, TMEM216, TMEM242, TMEM53, TMEM68, TMEM86A, TNK2, TNKS, TNRC18, TNRC6B, TOP3B, TOPBP1, TPP2, TPR, TRAK1,
TRAPPC12, TRAPPC8, TRERF1, TRIAP1, TRIM39, TRIM41, TRIM52, TRIM65, TRIM66, TRIM68, TRIM8, TRMO, TRPM2, TRUB1, TRUB2, TSC22D3, TSEN2, TSHZ1, TSNAX, TSPAN3, TSPEAR, TSR2, TSTD1, TTC31, TTC39C,
TTI1, TUBA4A, TUBG1, TUBG2, TUBGCP5, TWF2, TYW1, UACA, UBALD1, UBE2D4, UBE2W, UBE4A, UBIAD1, UBL4A, UBL7, UBN1, UBR1, UBR2, UBR5, UBTF, ULK1, UPF2, USB1, USP19, USP20,
USP4, USP5, UVSSA, VAMP1, VAMP2, VAMP4, VDAC3, VDR, VIPAS39, VOPP1, VPS45, VPS52, VPS8, VWA5B1, WAS, WDCP, WDR24, WDR33, WDR48, WDR81, WDR91, WDSUB1, WFIKKN1, WRAP53, WRN,
WRNIP1, XPO1, XPO4, XPO7, XRCC1, XXYLT1, XYLT1, YAF2, YPEL2, YPEL4, YPEL5, ZBED5, ZBED8, ZBTB1, ZBTB14, ZBTB22, ZBTB25, ZBTB26, ZBTB37, ZBTB4, ZBTB44, ZBTB48, ZC3H13, ZC3H6, ZDHHC12,
ZFAND2B, ZFC3H1, ZFP1, ZFP14, ZFP64, ZFP69, ZFP91, ZFTRAF1, ZFYVE1, ZFYVE19, ZHX3, ZKSCAN2, ZKSCAN3, ZKSCAN4, ZKSCAN8, ZMPSTE24, ZMYM3, ZMYM6, ZNF10, ZNF112, ZNF174, ZNF175, ZNF181, ZNF212, ZNF229,
ZNF236, ZNF280D, ZNF287, ZNF302, ZNF33B, ZNF34, ZNF341, ZNF345, ZNF362, ZNF397, ZNF429, ZNF43, ZNF443, ZNF445, ZNF48, ZNF511, ZNF518A, ZNF546, ZNF552, ZNF563, ZNF568, ZNF580, ZNF589, ZNF592, ZNF599,
ZNF619, ZNF623, ZNF629, ZNF638, ZNF652, ZNF655, ZNF69, ZNF691, ZNF717, ZNF736, ZNF738, ZNF74, ZNF740, ZNF75D, ZNF763, ZNF768, ZNF780B, ZNF792, ZNF808, ZNF81, ZNF844, ZNHIT3, ZRANB1, ZSCAN5A, ZSWIM4,
ZW10, ZXDC, ZYG11B, ZZEF1
